Organism: Homo sapiens
Source: Enrichr library HDSigDB Human 2021
Set type: gene signatures collected for Huntington's disease research
Resource: https://www.hdinhd.org/

Genes (97):
- ZGPAT (zinc finger CCCH-type and G-patch domain containing)
- LYPLA1 (lysophospholipase 1)
- IPO7 (importin 7)
- STX1A (syntaxin 1A)
- KLHL22 (kelch like family member 22)
- FLAD1 (flavin adenine dinucleotide synthetase 1)
- LRSAM1 (leucine rich repeat and sterile alpha motif containing 1)
- TUT1 (terminal uridylyl transferase 1, U6 snRNA-specific)
- RASSF7 (Ras association domain family member 7)
- RAB5C (RAB5C, member RAS oncogene family)
- SARS2 (seryl-tRNA synthetase 2, mitochondrial)
- ZBTB48 (zinc finger and BTB domain containing 48)
- GATAD2B (GATA zinc finger domain containing 2B)
- CELF6 (CUGBP Elav-like family member 6)
- TAGLN2 (transgelin 2)
- FAM3A (FAM3 metabolism regulating signaling molecule A)
- DUSP1 (dual specificity phosphatase 1)
- PIDD1 (p53-induced death domain protein 1)
- PSRC1 (proline and serine rich coiled-coil 1)
- ZFX (zinc finger protein X-linked)
- PPP2R5D (protein phosphatase 2 regulatory subunit B'delta)
- MORC3 (MORC family CW-type zinc finger 3)
- SAMSN1 (SAM domain, SH3 domain and nuclear localization signals 1)
- SON (SON DNA and RNA binding protein)
- RNF123 (ring finger protein 123)
- DNAJB2 (DnaJ heat shock protein family (Hsp40) member B2)
- ARFGAP1 (ARF GTPase activating protein 1)
- EXOC7 (exocyst complex component 7)
- TP53 (tumor protein p53)
- MDFIC (MyoD family inhibitor domain containing)
- OTUD5 (OTU deubiquitinase 5)
- DCUN1D1 (defective in cullin neddylation 1 domain containing 1)
- CRLF3 (cytokine receptor like factor 3)
- HIF1A (hypoxia inducible factor 1 subunit alpha)
- LSP1 (lymphocyte specific protein 1)
- TP53I13 (tumor protein p53 inducible protein 13)
- CNIH1 (cornichon family member 1)
- SLC25A24 (solute carrier family 25 member 24)
- COMMD8 (COMM domain containing 8)
- TMEM175 (transmembrane protein 175)
- LZTR1 (leucine zipper like post translational regulator 1)
- B4GAT1 (beta-1,4-glucuronyltransferase 1)
- ITPR1 (inositol 1,4,5-trisphosphate receptor type 1)
- PNPLA7 (patatin like domain 7, lysophospholipase)
- C1QTNF6 (C1q and TNF related 6)
- PLEKHF2 (pleckstrin homology and FYVE domain containing 2)
- CLDN15 (claudin 15)
- SLC33A2 (solute carrier family 33 member 2)
- CMTR2 (cap methyltransferase 2)
- ZNF526 (zinc finger protein 526)
- AP3S1 (adaptor related protein complex 3 subunit sigma 1)
- COX19 (cytochrome c oxidase assembly factor COX19)
- MOB1B (MOB kinase activator 1B)
- UFM1 (ubiquitin fold modifier 1)
- SRARP (steroid receptor associated and regulated protein)
- MAP4 (microtubule associated protein 4)
- DCK (deoxycytidine kinase)
- SLC25A40 (solute carrier family 25 member 40)
- P3H1 (prolyl 3-hydroxylase 1)
- DMWD (DM1 locus, WD repeat containing)
- FAAP100 (FA core complex associated protein 100)
- POLE (DNA polymerase epsilon, catalytic subunit)
- PIGQ (phosphatidylinositol glycan anchor biosynthesis class Q)
- STXBP3 (syntaxin binding protein 3)
- ZMYND10 (zinc finger MYND-type containing 10)
- MAP4K1 (mitogen-activated protein kinase kinase kinase kinase 1)
- LRCH4 (leucine rich repeats and calponin homology domain containing 4)
- CASP8 (caspase 8)
- DDX3X (DEAD-box helicase 3 X-linked)
- TUBG2 (tubulin gamma 2)
- TYSND1 (trypsin like peroxisomal matrix peptidase 1)
- CSNK1A1 (casein kinase 1 alpha 1)
- SPIN1 (spindlin 1)
- ZNF446 (zinc finger protein 446)
- SPSB3 (splA/ryanodine receptor domain and SOCS box containing 3)
- ZNF24 (zinc finger protein 24)
- E4F1 (E4F transcription factor 1)
- GABPA (GA binding protein transcription factor subunit alpha)
- PTPN23 (protein tyrosine phosphatase non-receptor type 23)
- VASP (vasodilator stimulated phosphoprotein)
- TNK2 (tyrosine kinase non receptor 2)
- LMBRD1 (LMBR1 domain containing 1)
- KMT5C (lysine methyltransferase 5C)
- TCEA2 (transcription elongation factor A2)
- PWWP3A (PWWP domain containing 3A, DNA repair factor)
- TNPO1 (transportin 1)
- TMEM234 (transmembrane protein 234)
- ARHGAP33 (Rho GTPase activating protein 33)
- LRP5 (LDL receptor related protein 5)
- MBD6 (methyl-CpG binding domain protein 6)
- GNRH1 (gonadotropin releasing hormone 1)
- ASPSCR1 (ASPSCR1 tether for SLC2A4, UBX domain containing)
- POMT1 (protein O-mannosyltransferase 1)
- ATP2C1 (ATPase secretory pathway Ca2+ transporting 1)
- MAPK1 (mitogen-activated protein kinase 1)
- DUOXA1 (dual oxidase maturation factor 1)
- CSAD (cysteine sulfinic acid decarboxylase)

Set: Genes Changed In HDACi 9B Treated Vs Untreated Friedreich Ataxia Carrier Blood Cells GSE30933
Study: GSE30933
